Set: Azithromycin (hydrate)_LoVo
Species: Homo sapiens
Database: Harmonizome dataset Tahoe Therapeutics Tahoe 100M Perturbation Atlas
Description: Azithromycin (hydrate) perturbation in LoVo cell line (Tahoe Therapeutics)
Set type: drug perturbation
Association: gene-drug perturbation associations by differential expression of gene following drug perturbation
Measurement: gene expression by RNA-seq

Increased expression (100):
RPS6, RPS12, HSP90AB1, KTN1, RPLP2, RNF145, PRRC2C, RPL21, RPL23, MT2A, HSP90AA1, HNRNPU, NAP1L1, RPL36, RPS19, PCBP2, LOC102724023, RPS8, VMP1, HSPD1, NFAT5, LUC7L3, ATP2B1, GAPDH, AKAP12,
RPL28, EIF5B, NRDC, LOC105378220, HNRNPM, WWOX, RIMKLB, PNN, EIF3A, RPS29, PABPN1, TXNIP, TOP2A, S100P, SON, SRSF11, PA2G4, SET, TSC22D2, AREG, POTEF, PCM1, RPL5, KIF5B, RPS14,
HNRNPA1, RPL8, CCT6A, YWHAB, SLC12A2, RPL18, SFPQ, FBXO11, NR4A2, COX6C, DNAJC5, CLDN4, PRPF40A, GOLGA4, BRD2, CALM1, USP8, CSNK1A1, NUCKS1, S100A9, CD46, RPL23A, SMC4, PPP3CA, MIDN,
CCT5, ANP32B, TMF1, LGR4, SUPT16H, POMP, SEC61G, TPI1, SOX9, TPR, FN1, RBM5, SRRM1, GOLM2, BPTF, IFI27, ZFP36L1, DEK, YBX3, B2M, RNF111, ANKRD12, CRIM1, FTL, ST6GAL2

Decreased expression (100):
ANXA2, GPRC5A, THSD4, CD55, FLNB, GMDS, EPS8, MDM2, IL1RAPL1, LMO7, VCL, TPT1, RPL4, ACTN4, HSPA5, F3, PDE4D, BACE2, KRT8, EZR, PTPRK, CALB1, MYO5B, LAMB3, LPP,
SERPINB5, TAS2R14, PRELID2, CCSER1, TSPAN8, SLCO1B3-SLCO1B7, SLCO1B3, ZSWIM6, HSP90B1, TBL1XR1, AOPEP, EEF1A1, STAT1, SHROOM3, RPL34, MPRIP, FGD4, HDLBP, RPLP0, FRMD5, GCNT3, RIGI, RNF213, ZFAND3, LAMA4,
RPS6KA5, AKAP13, PLAC8, MSI2, RPS24, PARP14, COG5, ZCCHC7, DENND1A, PTPRB, FNDC3B, DSG3, PTPRR, KLF5, P3H2, SND1, PIK3AP1, IMMP2L, RHPN2, YWHAZ, SEC31A, CEACAM5, OSBPL3, MCU, ERO1A,
GFPT1, IGF2BP2, LDHA, EXOC4, TNFRSF10B, SLC5A3, FAT1, RAP1B, FOXO1, SLC7A11, LRRFIP1, ANXA11, CTNND1, CANX, INTS6, MON2, PRSS3, SPTBN1, LOC112694756, RIN2, NDEL1, SVIL, EEF2, ZC3HAV1, MED13L
